BRD-K52463977
Homo sapiens, Harmonizome dataset LINCS L1000 CMAP Chemical Perturbation Consensus Signatures

Set type: small molecule perturbation
Association: gene-small molecule associations by differential expression of gene following small molecule perturbation
Measurement: gene expression by L1000 assay

Increased expression (48):
SYNGR3, ATP2C2, CEACAM6, IQSEC2, ANKRD1, GALNT12, CEACAM7, RPL39L, KIAA0319, SPAG1, CNGB1, KISS1, PDIA5, FAM163A, SBNO1, USB1, TEX11, FLAD1, SIK1, TMC5, ZNF787, RPL41, NFATC3, NFKBIB, NXPE3,
LCOR, DYNC2H1, CELF3, PHF14, HADHA, RNF19B, ZBTB32, FOSL2, CBLL1, KIF16B, CHGB, LEFTY1, CT62, ZNF646, FMNL1, AVPR1A, PTPN22, WASHC4, AOC1, TSPAN1, NRIP3, SHOX2, PLAGL2

Decreased expression (44):
CHAT, OR1F1, ZDHHC6, ID4, PUF60, DNAJA3, S1PR1, RPS5, PAICS, HS2ST1, UGGT2, CPED1, GPLD1, OR7A5, RPSA, ADRA1D, PRDM12, PIPOX, TCTA, CYP19A1, FGFR2, MTTP, SORL1, ELOVL2, PRKD1,
F13B, KLF3, CCL16, AFF2, RAB4A, PIK3C2G, PLIN2, GTF2I, APOM, SPP2, SDC3, GAB1, SLC7A2, RBBP7, UBE3C, GLDC, THRB, MSH6, ZNF334
